Organism: Homo sapiens
Source: MSigDB 2026.2.Hs, computational perturbation signatures

Members (50):
OGN, TXLNB, SLA, TOP3A, SSBP2, PRR33, PRUNE1, E2F2, C21orf91, PPARGC1B, SCAF4, ARNT, CHEK2, EVL, SSBP3, TAF11, RCC2, CHSY1, ADAMTS4, MAZ, S100PBP, SAMD1, ISL2, ARHGAP15, SCPEP1,
ZNF362, SH2D3C, USP51, DBP, PRDM2, FAM78A, FOXN3, CBX2, HDAC5, SERPINF1, GAS1, TMEM119, SUPT16H, PARP1, HSD17B6, AGAP2, PRPF38A, BCL11A, CCDC117, FSAF1, KRABD3, CHD4, THAP11, KLHDC3, PRR3

Gene set: GENES_CORRELATED_WITH_MCL1_DEPENDENCY
Genes correlated with the sensitivity to CRISPR knockdown of gene MCL1. The procedure to generate this gene set is as follows: we began by generating a CRISPR sensitivity vector using the negative relative cell viability readouts from the DepMap CRISPR screen (release 25Q3, Broad Institute) for gene MCL1. We aligned this dependency data with DepMap global mRNA expression data (CCLE mRNA, release 25Q3), retaining only the 1,106 cell lines present in both datasets. The overlapping samples were randomly partitioned into a Training Set (66%) and a Test Set (34%). Using an information-theoretic association metric, we quantified the association between the CRISPR dependency target and the mRNA expression of every gene in the training set. This process ranked genes based on how closely their expression aligned with the specific gene MCL1 CRISPR dependency. Subsequently, we performed a gene set optimization procedure. Using varying numbers of the top-ranked genes we constructed candidate gene signatures. We then computed the association of their ssGSEA-derived enrichment scores against the CRISPR target, and identified the gene set size that maximized the association score in the training data. This procedure defined the final genetic perturbation-based gene set for gene MCL1. Finally, we validated the gene set against the target in the test set to ensure it exceeded a minimum association threshold (0.20).
